Organism: Homo sapiens
Source: Enrichr library LINCS L1000 Chem Pert Consensus Sigs
Set type: genes differentially expressed after treatment with a drug or compound
Resource: https://maayanlab.cloud/sigcom-lincs/#/Download

Up-regulated or higher (248):
ABCC4, ACP5, ACTN1, ACTN4, ACTR3, ADGRE5, ALDOA, ALOX5, ANO3, AP1S1, AP2M1, APOBEC3B, ARPP19, ASPH, ATG101, ATP2A1, AURKB, B4GALT5, BANF1, BEX4, BIRC5, BSG, CA12, CA2, CAMK2N1,
CBX6, CCL20, CCL22, CCN3, CCNB1, CCNB2, CCR7, CD151, CD52, CD59, CD74, CD9, CDC42EP4, CHST1, CKB, CKM, CLEC7A, CNP, COCH, COL4A5, COMT, COQ8A, CPB1, CREB1, CRIP2,
CTNND1, CTSS, CTTN, CXCL13, CXCL2, CYP11A1, CYP11B1, CYP21A2, DCAF6, DHCR24, DIRAS3, DLST, DNAJA3, DOCK4, EGR3, ENO1, ENO2, ENO3, EPHB4, EPHX1, EREG, ETFB, ETV5, EXOSC4, F2R,
FADS2, FAM50B, FCMR, FCN3, FGG, FOXG1, FSCN1, G6PD, GAPDH, GAS1, GATA2, GBE1, GCA, GNB2, GPI, GRB10, HAT1, HEY1, HMMR, HOXB2, HOXB6, HPCAL1, HSD3B2, HSPB6, HSPB7,
HSPG2, IFIH1, IGFBP2, IKZF1, IL2RB, IL7R, IPCEF1, ITGA3, ITGB3, JAG1, JUNB, KCNMA1, KCNS3, KLHDC3, KLHL2, KRT7, LAPTM4B, LBH, LEF1, LMNB2, LMO3, LPL, LRRC15, LSP1, LTBP1,
LTBP3, LTF, LY75, MAGEA4, MAGEA6, MB, MCOLN1, MEIS2, MEX3D, MICAL2, MICALL1, MLF2, MMD, MMP12, MMP9, MOB4, MOXD1, MRPL17, MRPS12, MRPS28, MS4A1, MT3, MTA1, MYBPC1, MYBPC2,
MYH2, MYH9, MYL1, MYL2, NCKIPSD, NETO2, NPY, NQO1, NREP, NRGN, NRN1, NUSAP1, P4HA1, PCLO, PDGFC, PDLIM7, PEA15, PEG10, PFKM, PFKP, PGAM1, PHLDA2, PIK3CD, PIN1, PIP,
PKM, PLCB1, PLIN1, PLIN2, PLOD2, PMM2, PON2, PON3, POPDC3, PPBP, PRG2, PRKAR2B, PRKCSH, PRPF19, PRR7, PTPRO, RAB38, RAD23B, RBM3, RNF144A, RRS1, SCARB1, SCO2, SDC4, SELENOP,
SEMA4C, SFTPA2, SFTPC, SGCE, SH3BGRL, SHROOM2, SIRT3, SLC25A12, SLC25A14, SLC43A3, SLC4A1, SLC6A8, SMAD1, SNRPB, SPARC, SPP1, SPTSSA, SSR2, TAGLN2, TBC1D4, TCEAL9, TCIM, TCIRG1, TCL1A, TDRD12,
TGFB1, THEMIS2, THY1, TIMP1, TLN1, TMED9, TMEM158, TMEM45A, TNC, TNIP1, TNNC1, TNNC2, TNNI2, TPI1, TPM2, TPM4, TWIST1, TXNDC9, VDR, VIPR1, WT1, YME1L1, ZYX

Down-regulated or lower (245):
ABLIM1, ACAA2, ACKR3, ACTG2, ADCY9, ADGRA2, ADGRG2, ADGRG6, ADIRF, AGAP1, AGTPBP1, AHNAK2, AKR1B10, AKR1C3, AKR7A2, AKR7A3, ALDH1A1, ALDH1A2, ALDH3A1, ALDOB, AMIGO2, ANKMY2, ANXA4, APBB2, ARL4A,
ASPA, ASRGL1, ASS1, ASXL2, ATG3, ATP6V1G1, BDH2, BMP6, C1S, C3, CALCOCO2, CASP10, CCDC68, CD38, CD8A, CDC16, CDH1, CDKN2A, CDKN2C, CES1, CFD, CFH, CHAC1, CHMP6, CHN2,
CLEC2B, CLIC3, COBL, COL14A1, COL5A2, COL6A2, COL6A3, COL9A3, CRCT1, CSRP2, CTSH, CTSK, CYP1A1, CYP26B1, DCLK1, DDX5, DEFA5, DEFA6, DKK1, DKK2, DMBT1, DMTF1, DNMBP, DSG1, DUSP3,
ECM2, EDN3, EDNRA, ENPP1, EZR, F3, FBXO2, FCGBP, FCGRT, FOXF1, FOXF2, FOXN3, FRZB, GALC, GAS6, GATA6, GATM, GNAS, GOLGA8H, GPM6B, GPX2, GSTK1, GSTM3, HEBP1, HEBP2,
HLA-DQA1, HOXC6, HSD17B4, HSPB8, HSPD1, IFI27, IFT25, IL18, INAVA, ITGB4, ITPR3, JAK1, JAM3, JMJD1C, JUND, KANK1, KLF4, KLK10, KLK11, LAMA2, LAMA3, LCN2, LGALS3, LGALS4, LGR5,
LIPG, LONP2, LSM5, MAB21L2, MAP7, MAST4, MATN2, MBP, MCAM, MET, MFAP4, MID1, MSLN, MUC2, MXRA5, MYOF, NOP53, NR2C1, NR3C1, NSG1, NT5C2, NUDT9, OFD1, OGA, OLFM4,
OLFML2A, OSR2, P2RX5, P2RY14, PABPC4, PALLD, PCSK5, PELI2, PERP, PHIP, PI3, PLA2G2A, PLAAT3, PLAAT4, PLAC8, PLLP, PPP4R3A, PROM1, PRPF4, PRSS3, PSAT1, PSCA, PTCH1, PTEN, PTGDS,
PTGER2, PTGIS, PTPRD, RARRES1, RARRES2, RBM15, RBM34, RBMS1, REG1A, REG1B, REG3A, RET, RGS5, RHOBTB1, RNASET2, RPS27L, S100A10, S100P, SCUBE2, SERPINA5, SERPINB1, SERPINB2, SERPINB5, SERPINF1, SIK1,
SLC19A2, SLC39A8, SLC4A4, SLCO4A1, SLPI, SMAD2, SMYD3, SPARCL1, SPINK1, SPINK4, ST6GALNAC2, STC2, TAX1BP1, TENT5C, TFF1, TFF3, TGIF1, TLR4, TM4SF4, TMEM176A, TMEM176B, TMEM35A, TMT1A, TOR4A, TOX,
TPK1, TPPP3, TRAPPC8, TRIM29, TSC22D2, TSPAN8, TTR, TXN, TXNIP, UPP1, USP7, VAMP8, VAT1, VNN1, ZDHHC11, ZFC3H1, ZNF185, ZNF586, ZNF83, ZSCAN18

Gene set: VX-765
